# LJP009 PC3 24H-KIN001-260;-10

Organism: Homo sapiens
Source: Enrichr library LINCS L1000 Chem Pert
Set type: genes differentially expressed after treatment with a drug or compound
Resource: https://clue.io/

Up-regulated or higher (53):
- ALDH1A2 (aldehyde dehydrogenase 1 family member A2)
- TSPYL5 (TSPY like 5)
- SULF1 (sulfatase 1)
- EPCAM (epithelial cell adhesion molecule)
- PVALB (parvalbumin)
- GRIA2 (glutamate ionotropic receptor AMPA type subunit 2)
- MFAP5 (microfibril associated protein 5)
- NEBL (nebulette)
- TRIB2 (tribbles pseudokinase 2)
- PIK3C3 (phosphatidylinositol 3-kinase catalytic subunit type 3)
- PBX1 (PBX homeobox 1)
- MAFF (MAF bZIP transcription factor F)
- GPNMB (glycoprotein nmb)
- ANXA1 (annexin A1)
- KCNJ16 (potassium inwardly rectifying channel subfamily J member 16)
- VCAN (versican)
- CST1 (cystatin SN)
- SNAP25 (synaptosome associated protein 25)
- POSTN (periostin)
- FOS (Fos proto-oncogene, AP-1 transcription factor subunit)
- ALDH1A1 (aldehyde dehydrogenase 1 family member A1)
- EHD3 (EH domain containing 3)
- SEMA5A (semaphorin 5A)
- ADH1B (alcohol dehydrogenase 1B (class I), beta polypeptide)
- EGR1 (early growth response 1)
- RGS4 (regulator of G protein signaling 4)
- MEIS2 (Meis homeobox 2)
- CEACAM5 (CEA cell adhesion molecule 5)
- TCN1 (transcobalamin 1)
- NDN (necdin, MAGE family member)
- KLF2 (KLF transcription factor 2)
- GNAS (GNAS complex locus)
- DEPTOR (DEP domain containing MTOR interacting protein)
- EPB41L3 (erythrocyte membrane protein band 4.1 like 3)
- PFKFB3 (6-phosphofructo-2-kinase/fructose-2,6-biphosphatase 3)
- SAT1 (spermidine/spermine N1-acetyltransferase 1)
- FABP4 (fatty acid binding protein 4)
- CSTA (cystatin A)
- GREM1 (gremlin 1, DAN family BMP antagonist)
- ADAM10 (ADAM metallopeptidase domain 10)
- SCG5 (secretogranin V)
- PPFIBP2 (PPFIB scaffold protein 2)
- XIST (X inactive specific transcript)
- MAGEA3 (MAGE family member A3)
- CD36 (CD36 molecule (CD36 blood group))
- PDGFD (platelet derived growth factor D)
- PRKAR2B (protein kinase cAMP-dependent type II regulatory subunit beta)
- BEX1 (brain expressed X-linked 1)
- EGFL6 (EGF like domain multiple 6)
- LGMN (legumain)
- MAL (mal, T cell differentiation protein (MAL blood group))
- TPBG (trophoblast glycoprotein)
- PAN2 (poly(A) specific ribonuclease subunit PAN2)

Down-regulated or lower (26):
- BAZ1A (bromodomain adjacent to zinc finger domain 1A)
- BID (BH3 interacting domain death agonist)
- BIRC3 (baculoviral IAP repeat containing 3)
- CA12 (carbonic anhydrase 12)
- CKB (creatine kinase B)
- CREB1 (cAMP responsive element binding protein 1)
- CRLF1 (cytokine receptor like factor 1)
- DDX3Y (DEAD-box helicase 3 Y-linked)
- DMAC2L (distal membrane arm assembly component 2 like)
- EFEMP1 (EGF-like fibulin extracellular matrix protein 1)
- EIF1AY (eukaryotic translation initiation factor 1A Y-linked)
- EIF4G1 (eukaryotic translation initiation factor 4 gamma 1)
- FGFR3 (fibroblast growth factor receptor 3)
- GPR88 (G protein-coupled receptor 88)
- HTRA1 (HtrA serine peptidase 1)
- ITM2A (integral membrane protein 2A)
- KDM5D (lysine demethylase 5D)
- KIT (KIT proto-oncogene, receptor tyrosine kinase)
- KRT17 (keratin 17)
- KRT23 (keratin 23)
- RPS4Y1 (ribosomal protein S4 Y-linked 1)
- SELE (selectin E)
- SOD2 (superoxide dismutase 2)
- SOX9 (SRY-box transcription factor 9)
- TGFBR2 (transforming growth factor beta receptor 2)
- ZBTB18 (zinc finger and BTB domain containing 18)
